Gene set: Phenylephrine (hydrochloride)_H4
Species: Homo sapiens
Database: Harmonizome dataset Tahoe Therapeutics Tahoe 100M Perturbation Atlas
Description: Phenylephrine (hydrochloride) perturbation in H4 cell line (Tahoe Therapeutics)
Set type: drug perturbation
Association: gene-drug perturbation associations by differential expression of gene following drug perturbation
Measurement: gene expression by RNA-seq

Increased expression (100):
- AKAP12 (A-kinase anchoring protein 12)
- STC1 (stanniocalcin 1)
- HSP90AB1 (heat shock protein 90 alpha family class B member 1)
- B2M (beta-2-microglobulin)
- CXCL8 (C-X-C motif chemokine ligand 8)
- ERRFI1 (ERBB receptor feedback inhibitor 1)
- P4HA1 (prolyl 4-hydroxylase subunit alpha 1)
- PABPC1 (poly(A) binding protein cytoplasmic 1)
- GAPDH (glyceraldehyde-3-phosphate dehydrogenase)
- PDIA3 (protein disulfide isomerase family A member 3)
- EGFR (epidermal growth factor receptor)
- HSP90B1 (heat shock protein 90 beta family member 1)
- VIM (vimentin)
- MT2A (metallothionein 2A)
- COPA (coat protein complex I subunit alpha)
- CALR (calreticulin)
- ENO1 (enolase 1)
- IGFBP5 (insulin like growth factor binding protein 5)
- PGK1 (phosphoglycerate kinase 1)
- MAST4 (microtubule associated serine/threonine kinase family member 4)
- COL6A3 (collagen type VI alpha 3 chain)
- GOLGA4 (golgin A4)
- GPR173 (G protein-coupled receptor 173)
- HDAC9 (histone deacetylase 9)
- HELZ (helicase with zinc finger)
- BNIP3L (BCL2 interacting protein 3 like)
- TTC3 (tetratricopeptide repeat domain 3)
- CANX (calnexin)
- LMAN1 (lectin, mannose binding 1)
- RBPJ (recombination signal binding protein for immunoglobulin kappa J region)
- SRP54 (signal recognition particle 54)
- LIMS1 (LIM zinc finger domain containing 1)
- COPB1 (coat protein complex I subunit beta 1)
- MSN (moesin)
- DGKD (diacylglycerol kinase delta)
- BACE2 (beta-secretase 2)
- FNIP1 (folliculin interacting protein 1)
- PDIA6 (protein disulfide isomerase family A member 6)
- EYA1 (EYA transcriptional coactivator and phosphatase 1)
- P4HB (prolyl 4-hydroxylase subunit beta)
- KDELR2 (KDEL endoplasmic reticulum protein retention receptor 2)
- PLOD2 (procollagen-lysine,2-oxoglutarate 5-dioxygenase 2)
- HILPDA (hypoxia inducible lipid droplet associated)
- SEMA5A (semaphorin 5A)
- CEMIP (cell migration inducing hyaluronidase 1)
- MMP12 (matrix metallopeptidase 12)
- TXNIP (thioredoxin interacting protein)
- KMT2E (lysine methyltransferase 2E (inactive))
- NOP58 (NOP58 ribonucleoprotein)
- ARHGAP22 (Rho GTPase activating protein 22)
- SPAG9 (sperm associated antigen 9)
- NDRG1 (N-myc downstream regulated 1)
- PPFIBP1 (PPFIB scaffold protein 1)
- ANKIB1 (ankyrin repeat and IBR domain containing 1)
- DTNA (dystrobrevin alpha)
- MYO1B (myosin IB)
- ATP13A3 (ATPase 13A3)
- SERPINE1 (serpin family E member 1)
- LRRFIP1 (LRR binding FLII interacting protein 1)
- ZNF395 (zinc finger protein 395)
- MACF1 (microtubule actin crosslinking factor 1)
- UTY (ubiquitously transcribed tetratricopeptide repeat containing, Y-linked)
- PPP1R15A (protein phosphatase 1 regulatory subunit 15A)
- SPARC (secreted protein acidic and cysteine rich)
- APLP2 (amyloid beta precursor like protein 2)
- ZNF160 (zinc finger protein 160)
- VMP1 (vacuole membrane protein 1)
- CNOT2 (CCR4-NOT transcription complex subunit 2)
- RARS1 (arginyl-tRNA synthetase 1)
- CALM1 (calmodulin 1)
- MYOF (myoferlin)
- INSIG2 (insulin induced gene 2)
- PAPOLA (poly(A) polymerase alpha)
- IGFBP3 (insulin like growth factor binding protein 3)
- POM121 (POM121 transmembrane nucleoporin)
- MT1X (metallothionein 1X)
- IFIT2 (interferon induced protein with tetratricopeptide repeats 2)
- FAM219A (family with sequence similarity 219 member A)
- LIMCH1 (LIM and calponin homology domains 1)
- ZNF451 (zinc finger protein 451)
- LAMC1 (laminin subunit gamma 1)
- ACBD3 (acyl-CoA binding domain containing 3)
- ITGB1 (integrin subunit beta 1)
- ZNF292 (zinc finger protein 292)
- PIK3C3 (phosphatidylinositol 3-kinase catalytic subunit type 3)
- ZFC3H1 (zinc finger C3H1-type containing)
- FAM13A (family with sequence similarity 13 member A)
- TPM3 (tropomyosin 3)
- COG5 (component of oligomeric golgi complex 5)
- CLEC1B (C-type lectin domain family 1 member B)
- PHC3 (polyhomeotic homolog 3)
- PYGL (glycogen phosphorylase L)
- FAF2 (Fas associated factor family member 2)
- TBC1D23 (TBC1 domain family member 23)
- PIAS2 (protein inhibitor of activated STAT 2)
- POM121C (POM121 transmembrane nucleoporin C)
- HYCC1 (hyccin PI4KA lipid kinase complex subunit 1)
- TRIO (trio Rho guanine nucleotide exchange factor)
- RABGEF1 (RAB guanine nucleotide exchange factor 1)
- CALU (calumenin)

Decreased expression (100):
- HSPA5 (heat shock protein family A (Hsp70) member 5)
- SLC7A11 (solute carrier family 7 member 11)
- NALF1 (NALCN channel auxiliary factor 1)
- MAP1B (microtubule associated protein 1B)
- TXNRD1 (thioredoxin reductase 1)
- ATXN1 (ataxin 1)
- STK17A (serine/threonine kinase 17a)
- HNRNPA2B1 (heterogeneous nuclear ribonucleoprotein A2/B1)
- LPP (LIM domain containing preferred translocation partner in lipoma)
- GLIS3 (GLIS family zinc finger 3)
- FLNA (filamin A)
- FTH1 (ferritin heavy chain 1)
- EEF2 (eukaryotic translation elongation factor 2)
- RPLP1 (ribosomal protein lateral stalk subunit P1)
- IMMP2L (inner mitochondrial membrane peptidase subunit 2)
- EXOC4 (exocyst complex component 4)
- LOC112694756 (uncharaterized LOC112694756)
- AHR (aryl hydrocarbon receptor)
- SEMA3A (semaphorin 3A)
- LDHA (lactate dehydrogenase A)
- FNDC3B (fibronectin type III domain containing 3B)
- NAV2 (neuron navigator 2)
- PDE4D (phosphodiesterase 4D)
- SQSTM1 (sequestosome 1)
- FBXL17 (F-box and leucine rich repeat protein 17)
- RPS24 (ribosomal protein S24)
- NAMPT (nicotinamide phosphoribosyltransferase)
- TMSB10 (thymosin beta 10)
- NLGN1 (neuroligin 1)
- RPL35A (ribosomal protein L35a)
- ANXA2 (annexin A2)
- TGFBI (transforming growth factor beta induced)
- PTPRJ (protein tyrosine phosphatase receptor type J)
- HIBADH (3-hydroxyisobutyrate dehydrogenase)
- FUS (FUS DNA/RNA binding protein)
- SMURF2 (SMAD specific E3 ubiquitin protein ligase 2)
- RPL34 (ribosomal protein L34)
- CD44 (CD44 molecule (IN blood group))
- RPL38 (ribosomal protein L38)
- OSMR (oncostatin M receptor)
- AUTS2 (activator of transcription and developmental regulator AUTS2)
- GNPDA1 (glucosamine-6-phosphate deaminase 1)
- RBMS1 (RNA binding motif single stranded interacting protein 1)
- ANKRD11 (ankyrin repeat domain 11)
- ASNS (asparagine synthetase (glutamine-hydrolyzing))
- SIPA1L1 (signal induced proliferation associated 1 like 1)
- CAPZB (capping actin protein of muscle Z-line subunit beta)
- SPTBN1 (spectrin beta, non-erythrocytic 1)
- MDM2 (MDM2 proto-oncogene)
- RRBP1 (ribosome binding protein 1)
- EXT1 (exostosin glycosyltransferase 1)
- TNNC1 (troponin C1, slow skeletal and cardiac type)
- RPL28 (ribosomal protein L28)
- TUSC3 (tumor suppressor candidate 3)
- AKT3 (AKT serine/threonine kinase 3)
- KCNMA1 (potassium calcium-activated channel subfamily M alpha 1)
- VTI1A (vesicle transport through interaction with t-SNAREs 1A)
- NFE2L2 (NFE2 like bZIP transcription factor 2)
- RPS8 (ribosomal protein S8)
- AAK1 (AP2 associated kinase 1)
- ARHGEF12 (Rho guanine nucleotide exchange factor 12)
- CYP1B1 (cytochrome P450 family 1 subfamily B member 1)
- SLC2A1 (solute carrier family 2 member 1)
- ZFAND3 (zinc finger AN1-type containing 3)
- RPL9 (ribosomal protein L9)
- VCL (vinculin)
- HLCS (holocarboxylase synthetase)
- AFAP1 (actin filament associated protein 1)
- IL6ST (interleukin 6 cytokine family signal transducer)
- SLC6A6 (solute carrier family 6 member 6)
- KCNQ5 (potassium voltage-gated channel subfamily Q member 5)
- NCOA7 (nuclear receptor coactivator 7)
- MBNL1 (muscleblind like splicing regulator 1)
- RPL27A (ribosomal protein L27a)
- ETV6 (ETS variant transcription factor 6)
- CAB39 (calcium binding protein 39)
- TNRC18 (trinucleotide repeat containing 18)
- CTBP2 (C-terminal binding protein 2)
- SDK1 (sidekick cell adhesion molecule 1)
- WDR1 (WD repeat domain 1)
- ITFG1 (integrin alpha FG-GAP repeat containing 1)
- MAML2 (mastermind like transcriptional coactivator 2)
- KLF7 (KLF transcription factor 7)
- ASPH (aspartate beta-hydroxylase)
- RYK (receptor like tyrosine kinase)
- SLC38A1 (solute carrier family 38 member 1)
- HSP90AA1 (heat shock protein 90 alpha family class A member 1)
- TJP1 (tight junction protein 1)
- FSCN1 (fascin actin-bundling protein 1)
- TNPO1 (transportin 1)
- RNF213 (ring finger protein 213)
- SPIDR (scaffold protein involved in DNA repair)
- IFI16 (interferon gamma inducible protein 16)
- BICD1 (BICD cargo adaptor 1)
- PLEC (plectin)
- NACA (nascent polypeptide associated complex subunit alpha)
- YBX1 (Y-box binding protein 1)
- LYPD6B (LY6/PLAUR domain containing 6B)
- TPST1 (tyrosylprotein sulfotransferase 1)
- KMT2C (lysine methyltransferase 2C)
